Gene list: Genes Up-Regulated In Human HD Neurons Vs Control Neurons PMID32070434
Species: Mus musculus
Database: Enrichr library HDSigDB Mouse 2021
Study: PMID:32070434
Set type: gene signatures collected for Huntington's disease research
Resource: https://www.hdinhd.org/

Genes (1071):
Aasdh, Abhd8, Ablim2, Acss2, Actn1, Actn4, Acvr1b, Acyp1, Adamts2, Add1, Adgrf5, Adgrl1, Adgrl2, Adipor2, Adnp, Adnp2, Adprhl1, Aftph, Agap3, Ahctf1, Ahdc1, Ahsa1, Ajap1, Ak4, Ak5,
Akap10, Akap12, Akap9, Aldh3a2, Als2, Amd1, Amer2, Ampd2, Amph, Anapc16, Ank2, Ankib1, Ankrd11, Ankrd26, Ankrd33b, Ankrd49, Anxa5, Ap1ar, Api5, Apod, Apool, Appbp2, Aqp4, Arap2, Arhgap32,
Arhgap44, Arhgap5, Arhgef17, Arhgef25, Arhgef3, Arhgef7, Arid5b, Arl2, Arl4a, Armc1, Arpp21, Asxl2, Atf2, Atf4, Atg4b, Atg9a, Atg9b, Atn1, Atp1a1, Atp2a2, Atp2b2, Atp2b3, Atrnl1, Atxn7l2, Atxn7l3,
Aup1, Azgp1, Azin1, B4galnt1, B4galnt4, Bag3, Baiap2, Banf1, Banp, Baz1b, Bbc3, Bbx, Bcan, Bcar1, Bcl6, Bhlhe41, Bin1, Bmi1, Bnip3, Brd4, Bri3bp, Brinp1, Bsn, Btbd3, Btbd9,
C2cd2, Cab39, Cabp1, Cacna1a, Cacna1i, Cacna2d2, Cacna2d3, Cacng2, Cacybp, Cadps, Cadps2, Calb1, Calcoco1, Camk1d, Camk2a, Camk2n1, Camsap2, Camta1, Caprin1, Carmil1, Carmil2, Cbln2, Cbr1, Ccar2, Ccdc117,
Ccdc181, Ccdc3, Ccdc30, Ccdc34, Ccdc6, Ccdc66, Ccnd3, Ccno, Cdc16, Cdc34, Cdc40, Cdc42bpa, Cdh18, Cdh2, Cdk12, Cdk2ap2, Cdk5r1, Cdkn1b, Cdkn2aip, Cdyl2, Cebpb, Cebpd, Celf2, Celsr1, Cep126,
Cep152, Cep290, Cep295, Cep350, Cep97, Cers6, Cfap44, Cggbp1, Chd4, Chd9, Chdh, Chga, Chn1, Chordc1, Chrm3, Chst1, Chst10, Chst15, Cipc, Cit, Cited4, Cks2, Clasp2, Clcn4, Cldn11,
Cldn12, Clip2, Cln3, Cltb, Clu, Clvs2, Cmip, Cmtm4, Cngb1, Cnih1, Cnksr2, Cnnm1, Cnot4, Cnst, Cntn3, Coa6, Cobl, Col5a2, Commd2, Commd6, Comt, Cops2, Cops9, Coq8a, Coro2b,
Cpap, Cpd, Crebbp, Crebrf, Creld1, Crkl, Crtc1, Cryab, Csrnp3, Csrp1, Csrp2, Cstb, Ctbp1, Ctcf, Ctdspl2, Ctif, Ctnna1, Ctxn3, Cux2, Cwf19l2, Cyp2u1, Cystm1, Daglb, Dancr, Dapk1,
Dcbld2, Dcp1a, Dcph1, Dctn5, Ddx18, Ddx46, Ddx54, Dedd2, Def8, Dennd4a, Dennd4b, Dhcr24, Dhrs3, Dhx29, Dlg4, Dlgap4, Dlst, Dnah10, Dnajb1, Dnajb2, Dnajb4, Dnajc2, Dnajc21, Dock5, Dock9,
Dpf1, Dpp6, Dpy30, Drd1, Dtx3, Dynll1, Dysf, E2f4, Efhd1, Egln1, Eif5, Elavl3, Elavl4, Elk1, Elovl4, Enc1, Enox1, Enpp4, Epha4, Ephx1, Ephx4, Esf1, Ets2, Evi5, Exd2,
Faim2, Fam107a, Fam133b, Fam13a, Fam13b, Fam171a1, Fam171a2, Fam193b, Fam199x, Fam91a1, Fastkd5, Faxc, Fbll1, Fbxl19, Fbxo10, Fbxo30, Fbxo31, Fbxo32, Fbxo33, Fbxo34, Fbxo42, Fcho2, Fem1b, Fem1c, Fez2,
Fgf17, Fgfr1op2, Fgfrl1, Fhl2, Filip1l, Fkbp1a, Fkbp5, Flcn, Flrt2, Flrt3, Fnip2, Fosl2, Foxo3, Foxp1, Frat1, Frat2, Fry, Fryl, Fut9, Fxr1, Fxr2, G3bp1, G3bp2, Gab1, Gabra4,
Gabrb1, Gabrb3, Gadd45b, Galnt16, Garem1, Gatb, Gatm, Gcc2, Gfap, Gfod1, Gid8, Git1, Gja1, Gjb6, Gkap1, Glb1l3, Glcci1, Glipr1, Glra3, Gls, Glul, Gmnn, Gnaq, Gnaz, Golga3,
Golga4, Golga7b, Gpbp1, Gpr180, Gpr22, Gpr37, Gpr6, Gprc5b, Grb14, Gria2, Grid1, Grin1, Grin2a, Grin2b, Gspt1, Gtf2a1, Gtf2f1, Gtf3c1, Gtf3c3, Gucy1a2, Hcn1, Hdgfl2, Herc3, Herpud1, Hexim1,
Hibch, Hid1, Hif1a, Higd2a, Hilpda, Hlf, Hmbox1, Hmgb2, Hnrnpf, Hnrnph1, Hook1, Hopx, Hp1bp3, Hpcal1, Hpcal4, Hrh3, Hs6st1, Hsbp1l1, Hsd11b2, Hsp90aa1, Hspa13, Hspa1a, Hspa1b, Hspa2, Hspa4,
Hspa5, Hspb1, Hspb8, Hspd1, Hspe1-rs1, Hsph1, Id3, Ier5, Ifitm1, Ifitm2, Ifrd1, Ift140, Ift46, Igip, Il17rb, Impa1, Inafm2, Ing1, Ino80d, Ip6k1, Ip6k2, Ipcef1, Ipo7, Irak1bp1, Irf2bpl,
Irf3, Irs1, Irs2, Itga10, Itgav, Itgb3bp, Itgb8, Itpk1, Itpka, Itpr2, Itsn2, Iws1, Jade2, Jak1, Jam3, Jdp2, Jmjd6, Josd2, Jph3, Jun, Jund, Kat6b, Kcna2, Kcnab2, Kcnb1,
Kcnd2, Kcnip4, Kcnj2, Kcnj3, Kcnj4, Kcnj6, Kcnj9, Kcnq2, Kcns1, Kcnt1, Kcnv1, Kctd1, Kctd16, Kctd2, Kctd4, Kdm2a, Kdm3a, Kdm5c, Kdm5d, Kdm7a, Kif13a, Kif3c, Klf13, Klf15, Klf9,
Klhl2, Klhl21, Klhl23, Klhl24, Kmt2e, Knop1, Kri1, Krit1, Krt10, Ktn1, L1cam, L3mbtl3, Lca5, Ldlrap1, Lgi3, Lifr, Lin7a, Lin7c, Lman2, Lman2l, Lmo4, Lmtk2, Lonp1, Lpl, Lrif1,
Lrrc2, Lrrc37, Lrrc4, Lrriq1, Lrrk2, Lrrn3, Lrrtm2, Ltbp3, Luzp1, Lynx1, Lysmd2, Lyst, Lztr1, Lzts3, Mal, Malat1, Man1c1, Map1s, Map2k3, Map3k5, Map3k7, Map3k9, Map4k3, Map6, Map7d1,
Map9, Mapk1, Mapk14, Mapkbp1, Mast1, Mbnl1, Mbnl2, Mboat7, Mbp, Mcf2l, Mcl1, Mcmbp, Mcrip2, Med13l, Med21, Med9, Meis2, Mepce, Mex3c, Mfhas1, Mfsd12, Mfsd6, Mgat3, Mia3, Mid1ip1,
Mien1, Mis18bp1, Mknk2, Mob1b, Mob2, Mphosph8, Mroh6, Mrpl33, Mrpl34, Mrpl35, Mrpl41, Mrps5, Msantd4, Msh4, Msi2, Mt3, Mtmr12, Mtmr2, Mtpn, Mturn, Mtus2, Mxd1, Mybpc1, Myh9, Myof,
Myom2, Myt1l, Naa16, Nap1l2, Nap1l3, Nbdy, Ncbp1, Ncdn, Nceh1, Nck2, Ncoa1, Ncoa5, Ncoa7, Ndrg1, Neat1, Necab1, Nectin3, Nefh, Nelfa, Nell2, Nemf, Neurod1, Neurod2, Nfe2l1, Nfix,
Nfkbia, Nfyb, Nim1k, Nipbl, Nisch, Nkapl, Nkrf, Nlk, Noa1, Nol8, Nop10, Nop2, Norad, Nova1, Nova2, Nptn, Nptx1, Npy1r, Nr1d1, Nr1d2, Nr2f6, Nr3c1, Nrxn1, Nsd3, Nuak1,
Nudcd2, Nudt16l1, Nudt5, Nudt9, Nufip2, Nup62, Nupr1, Nxpe3, Ogfrl1, Ogt, Olfm1, Olfm2, Omg, Onecut2, Oprl1, Ost4, Otud1, Otud4, P2rx7, P4ha2, Pag1, Paip1, Paqr3, Parg, Pbx1,
Pcbd1, Pcdh7, Pcdh8, Pcgf5, Pcid2, Pcmtd2, Pcnt, Pcyox1, Pde1b, Pde2a, Pde4d, Pdk2, Pdlim2, Pdp1, Pdp2, Pdpk1, Pds5b, Pdzd2, Pdzd4, Pdzrn3, Peli1, Per1, Pex6, Phf3, Phf6,
Phgdh, Phyhip, Pigt, Pikfyve, Pilrb2, Pip4k2b, Pip4k2c, Pip5k1c, Pkd1, Pkia, Pkn2, Pkp4, Plcb1, Plcxd2, Plekha1, Plekha2, Plekha5, Plekhb1, Plekhm3, Plk5, Plod1, Plod3, Plp1, Plxna1, Plxna3,
Plxnb2, Pmp22, Pmpcb, Pnisr, Pnpla2, Pnpla6, Pnpt1, Pnrc1, Pnrc2, Pofut4, Poglut1, Pogz, Pole, Polq, Polr1f, Polr2j, Polr2l, Pou3f2, Pou3f3, Ppfia3, Ppfibp1, Ppp1r10, Ppp1r12a, Ppp1r15b, Ppp1r16b,
Ppp1r9b, Ppp2r2c, Ppp4r2, Prcp, Prdm8, Prdx6, Prelid3b, Prelp, Prep, Prkacb, Prkar2b, Prkcb, Prkce, Prkcsh, Prnp, Prpf4b, Prrt1, Psd3, Pter, Ptk2b, Ptma, Ptov1, Ptpn13, Ptprk, Pum1,
Pum2, Pura, Pwwp2a, Rab10, Rab15, Rab6b, Rad21, Raf1, Ramp1, Ranbp2, Ranbp9, Rangap1, Rap2a, Rapgef2, Rapgef5, Rasd1, Rasd2, Rasgef1a, Rbbp5, Rbbp6, Rbfox3, Rbm14, Rbm17, Rbm26, Rbm38,
Rbm48, Rcn1, Rcor2, Rdx, Rela, Retreg1, Rev1, Rexo4, Rftn2, Rfx3, Rgcc, Rgs2, Rgs7bp, Rhob, Rhobtb3, Rmnd5a, Rnf103, Rnf130, Rnf19a, Rnpc3, Rorb, Rpf1, Rprml, Rps6ka5, Rps6kc1,
Rsbn1l, Rtl6, Rusc2, Rybp, S100a1, Safb2, Samd1, Samd14, Samtor, Sass6, Scarb2, Scn3a, Scyl1, Scyl2, Sdcbp, Sec14l1, Sec14l5, Sec61a1, Secisbp2l, Selenoi, Sema3c, Sema6a, Sema7a, Serf2, Serinc3,
Serpine2, Sesn1, Sesn3, Sez6l, Sf3b2, Sft2d1, Sft2d2, Sftpc, Sgpp1, Sh3bgrl3, Sh3gl2, Shmt2, Sigirr, Siral2, Sirpa, Sirt2, Sirt3, Sirt7, Skap2, Slbp, Slc12a2, Slc12a5, Slc14a1, Slc16a7, Slc22a23,
Slc25a1, Slc25a27, Slc25a39, Slc2a13, Slc30a1, Slc38a10, Slc38a11, Slc38a2, Slc45a4, Slc5a3, Slc8a1, Slc9a6, Slc9b2, Slf1, Slitrk4, Smad1, Smad5, Smc1a, Smc3, Smg5, Smim13, Smndc1, Smpd4, Smtn, Snapc1,
Snph, Snx16, Snx3, Snx31, Snx32, Soat1, Socs5, Socs7, Sod2, Son, Sort1, Sos2, Sowaha, Sox15, Spacdr, Sparc, Sparcl1, Spata2, Spen, Spg21, Spidr, Spin1, Spp1, Spr, Spry1,
Sptbn4, Srek1, Srek1ip1, Srpk1, Srrm2, Srrt, Srsf11, Srsf7, Ssb, Ssx2ip, St8sia3, Stard7, Stau1, Stk11, Stk11ip, Stk17b, Stk38, Stxbp5, Stxbp5l, Sv2b, Sybu, Sycp2, Syn2, Synpo, Sys1,
Syt7, Tacc1, Tada2b, Taf1d, Taf3, Taf4, Tbc1d1, Tbpl1, Tbr1, Tcaf1, Tceal9, Tcf4, Tcof1, Tdg, Tdrd6, Tdrd9, Tef, Tekt4, Tespa1, Tex29, Tfdp2, Tfeb, Tgs1, Thap11, Thoc2l,
Thrb, Thumpd2, Thy1, Tial1, Tiam2, Tjp2, Tle3, Tmem106c, Tmem109, Tmem132a, Tmem170b, Tmem243, Tmem245, Tmem268, Tmem47, Tmem81, Tmtc1, Tnfrsf21, Tnfsf13b, Tnnt2, Tnpo3, Tob1, Tomm34, Top1, Topors,
Tpbg, Tpd52l1, Tpm1, Tpm2, Tpp1, Tppp, Tpr, Trerf1, Trim23, Trim36, Trim56, Trim8, Trio, Trmt10c, Trnp1, Tsc22d1, Tsc22d3, Tsga10, Tshz1, Tspan5, Tspyl4, Ttbk2, Ttll5, Ttll7, Ube2d1,
Ube2q1, Ube2ql1, Ube4a, Ubl3, Ubn1, Ubqln1, Ubqln2, Ubqln4, Ulk1, Unc119, Unc5a, Upf1, Upf2, Usf2, Usp2, Usp21, Usp47, Vamp4, Vars2, Vasn, Vegfa, Vps13a, Vstm2a, Wac, Wasf1,
Washc4, Wasl, Wdr26, Wdr5, Wdr82, Wdr83os, Whrn, Wipf3, Wnt5a, Wrnip1, Wtap, Xpo1, Ybx3, Yod1, Ypel3, Ypel5, Yy1, Zbtb1, Zbtb11, Zbtb18, Zbtb2, Zbtb34, Zbtb38, Zbtb4, Zbtb44,
Zbtb7a, Zc2hc1a, Zc3h8, Zcchc14, Zdhhc14, Zer1, Zfand2a, Zfand5, Zfc3h1, Zfhx2, Zfp957, Zfr, Zfx, Zhx1, Zhx3, Zmat3, Zmiz1, Zmym3, Zmym5, Zmynd8, Znhit1
